Gene list: LJP008 HEPG2 24H-GSK-461364-0.12
Species: Homo sapiens
Database: Enrichr library LINCS L1000 Chem Pert
Set type: genes differentially expressed after treatment with a drug or compound
Resource: https://clue.io/

Up-regulated or higher (42):
ACTG2 AMIGO2 AURKA AXL BAG3 CHD7 COL4A6 CPT1A CRYBG1 CXCL6 DDX3Y DKK3 DNTTIP2 EPB41L3 EPCAM FHL2 GPI H2BC8 HSPB8 IL32 LCN2 LSM5 MYH11 ODC1 PDGFC
PFKP PLAU PRSS21 RHOB RPL37A RPL38 RPS11 RPS6KA1 RUBCNL SORBS1 SQSTM1 SRPX TM4SF1 VDAC1 ZBTB20 ZMYM2 ZNF589

Down-regulated or lower (58):
- HBD (hemoglobin subunit delta)
- TNFAIP6 (TNF alpha induced protein 6)
- FGFR3 (fibroblast growth factor receptor 3)
- XIST (X inactive specific transcript)
- HBB (hemoglobin subunit beta)
- CD34 (CD34 molecule)
- NISCH (nischarin)
- SERPINE2 (serpin family E member 2)
- RGS5 (regulator of G protein signaling 5)
- IGKV4-1 (immunoglobulin kappa variable 4-1)
- SGK1 (serum/glucocorticoid regulated kinase 1)
- IGHM (immunoglobulin heavy constant mu)
- CDCA4 (cell division cycle associated 4)
- XYLT1 (xylosyltransferase 1)
- PPIC (peptidylprolyl isomerase C)
- DPYD (dihydropyrimidine dehydrogenase)
- TARBP1 (tRNA guanosine 2 -O-methyltransferase TARBP1)
- F5 (coagulation factor V)
- IFITM1 (interferon induced transmembrane protein 1)
- MX1 (MX dynamin like GTPase 1)
- VCAN (versican)
- LOX (lysyl oxidase)
- IGLJ3 (immunoglobulin lambda joining 3)
- GTPBP8 (GTP binding protein 8)
- TRD (T cell receptor delta locus)
- IGHD (immunoglobulin heavy constant delta)
- MSH6 (mutS homolog 6)
- DNAJB9 (DnaJ heat shock protein family (Hsp40) member B9)
- IGL (immunoglobulin lambda locus)
- DMAC2L (distal membrane arm assembly component 2 like)
- IGFBP7 (insulin like growth factor binding protein 7)
- PXMP2 (peroxisomal membrane protein 2)
- VNN1 (vanin 1)
- DNTT (DNA nucleotidylexotransferase)
- UBE2C (ubiquitin conjugating enzyme E2 C)
- PACSIN3 (protein kinase C and casein kinase substrate in neurons 3)
- CEBPA (CCAAT enhancer binding protein alpha)
- IGLV2-23 (immunoglobulin lambda variable 2-23)
- IFI44L (interferon induced protein 44 like)
- TOP2A (DNA topoisomerase II alpha)
- ZSCAN18 (zinc finger and SCAN domain containing 18)
- IGKV1-5 (immunoglobulin kappa variable 1-5)
- LY6D (lymphocyte antigen 6 family member D)
- RETREG1 (reticulophagy regulator 1)
- EREG (epiregulin)
- UGCG (UDP-glucose ceramide glucosyltransferase)
- TRDV3 (T cell receptor delta variable 3)
- CD59 (CD59 molecule (CD59 blood group))
- GCH1 (GTP cyclohydrolase 1)
- IFI44 (interferon induced protein 44)
- NOTCH3 (notch receptor 3)
- MYH10 (myosin heavy chain 10)
- ID2 (inhibitor of DNA binding 2)
- H1-0 (H1.0 linker histone)
- CYBRD1 (cytochrome b reductase 1)
- HLA-DRA (major histocompatibility complex, class II, DR alpha)
- IGFBP5 (insulin like growth factor binding protein 5)
- IGKC (immunoglobulin kappa constant)
